Organism: Rattus norvegicus
Source: Enrichr library DrugMatrix
Set type: genes differentially expressed in rat or human cells and tissues after a compound
Resource: https://ntp.niehs.nih.gov/drugmatrix/

Up-regulated or higher (285):
Ndel1 Use1 Hrg Fnbp4 Furin Sert1 Cdk1 Jkamp Kntc1 C1qa RGD1564906 Orm1 Sod1 Pik3cd Med1 Stradb Cxhxorf38 Glod5 Uxt Polr2g Dennd4b Dek S100a9 Prpsap2 Adora3
Ube2b Zeb1 Fcna Fem1b Ddx6 Mgat3 Kmt2b Gda Pola2 Naxe Acaa2 Rps10 Erp29 Capn15 Pip5k1c Popdc2 Serpini2 Scn4a Fam98a Slpi Atp1a3 Ttyh3 Myo9b Gars1 Atp6v1c1
Tmem176a Snw1 Cd320 Sft2d1 Deaf1 Serp1 Gss Inhbe Ccl6 Thada Utp3 Farsb Smad5 Mkrn1 Dmac1 Btg2 Atp1b3 Prc1 Lrba Pkd2 Pkib Pgam1 Hspe1 Zfx Rmnd5a
Ube2r2 Sec11a Ndufb11 Lcn2 Cops9 Ccdc47 Bcas2 Ddx1 Lamtor1 Rps11 Hemgn Akr1a1 RGD1563521 Cox7a2l Hprt1 Rraga Cdc42 Tnf Hmga2 Rps6 Rpl10a Txnip C17h6orf62-ps1 Map4k2 Rhog
Ldha Pld2 Ibsp Glcci1 Uqcrc2 Tgfbr1 Serpina3m Psma1 Snrpel1 Tsc22d4 Acp5 Ucp2 Rnf10 Wbp2 Dohh Srsf5 Ypel3 Fech Ppp3ca Spc24 Snx3 Gapvd1 Sptbn1 Hipk1 Macroh2a1
Dennd5a Fbxl5 Pole Ndufs7 Git2 Cdca8 Fcnb Psmb3 Tacr1 Ebf1 Nup37 Clns1a Ckap5 Canx Mbd3 Zfp414 Msl2 Lgals3bp Pitpnb Stmp1 Numb Ifit1 Tubb4b Pklr Txn1
Mrpl28 Tubb5 Slc6a18 S100a4 Kansl2 Stt3b Ddx27 Nedd8 C1qb Cyb5a Fcf1 Pnrc2 Prf1 Cndp1 Cenpt Gnb1 Ypel4 Pcna Cd53 Calm2 Asxl1 Rgr Gadd45a C1qc Nap1l4
Mrpl17 Rec114 RGD1561181 Psma6 Sparc Zfhx4 Dusp7 Alad Notch2 Smco4 Taldo1 Pth2r Nlgn2 Acyp1 Xpo7 Rheb Zfp36l2 Tspan3 Fmo1 Hmgb2 Larp7 Mrps5 Puf60 Col9a2 Faap24
Nudt21 Psmc1 Gtf2b Tmcc2 Ly86 Smim14 Tbca Srrm2 Nptxr Rai14 LOC100912041 Tmem14c Sub1 Psmg1 LOC366772 Papss1 Mrps24 Kcna2 Vim Tprg1l Cd74 Stat2 Ccng1 Pip4k2a Usp2
RT1-Da Rhoc Chd3 Rpp14 Gsta2 Babam2 Bpgm Calm3 Hck Rere Dhrs1 Tmpo Sdf2l1 Dapk1 Polr2c Ndufaf8 Ghdc Npc2 Alpk3 Rpl39 Rps15 Bloc1s2 Pnp Psme1 Vps51
Cd47 Asic3 Mmp2 Atp2b1 Mrps23 Cdkn2c Pecr Pcmtd2 Lage3 Ubqln1 Katnbl1 Hmox1 Ppp1cc Fbh1 Vcam1 Dpp4 Lsp1 Ppp4r3a Polr1h Lrpap1 Srsf11 Atp5pb Rps19 Rrp7a Snx5
Bnip3l Glmp Thpol1 Hmgn3 Gng2 Isca2 Psmd11 Pabir1 Gldc Exoc3l4

Down-regulated or lower (315):
Gclc, Tceal8, Etf1, Ssb, Fbl, Acta2, Alox15, Fam117a, Rpl35a, Saal1, Cotl1, Tagln2, Anp32a, Arf5, Zfp644, Csrp1, Serbp1, Rps8, Son, Ptpa, Ndufv2, Tuba1b, Atg12, Pum3, Glul,
Ran, Sod2, Rsbn1, Pck2, Baz1b, Fam120a, Ndufa5, Plac8, Alas2, Coxfa4l3, Uba2, Spop, Yars1, Syvn1, Pacc1, Stk38, Med24, Sfpq, Rps3a, Phb2, Tmed2, Rbm3, Prpf38b, Atp5f1c, Hypk,
Dnmt1, Vdac3, Nme2, Tmem134, Rpl23, Sh3bgrl3, Ldhal1, Cib1, Tpm4, Ybx1, Vsir, Tgoln2, Atp5mc1, Top1, Irak1, Mcm5, Alox5ap, Abtb1, Rpsa, Usp33, Macir, Tsc22d1, Eef1b2, Tmem256, Wdr1,
Tfrc, Arpc1b, Psmb4, Msl3, Eif3h, Rpl13a, Haus4, Fbxo9, Ncbp1, Nisch, Cox7b, Mki67, Rbm10, Nxt1, Gabarap, Mphosph8, Rb1, Tmod3, Stmn1, Rpl32, Gusb, Gdi2, Nptn, Ube2j2, Fth1,
Chmp5, Serf2, Slc30a9, Pts, Ptpn6, Akap17a, Tmed9, Tmem50a, Dnase1l3, Smarcc1, Ndufa3, Ca2, Scoc, Tnfsf13, Cbfb, Psme4, Ptpn18, Tcp1, Tollip, Ehd1, Kel, Msrb1, LOC685548, Churc1, Lcp1,
Cs, Selenof, Cdh1, Gmfg, Pglyrp1, Krcc1, Lgals3, Rpl10, Mgst1, P4hb, Dnajc9, Lyz2, Mtx2, Lcp2, Atp5mc3, Pcbp1, Uqcrh, Ewsr1, Zfp638, Nap1l1, Ndufb7, Tacc3, Cdv3l1, Gstp1, Snrpb,
Racgap1, Ccz1, Fermt3, Cks2, Rab27a, Atp5f1d, Hnrnpm, Cnn2, Prg2, Eif4a1, Eif5, Dstn, Hk1, Commd8, Prph, Gpsm3, Esd, Rbm17, Ggh, Vps4a, HIAT1, Dazap1, RT1-DMb, Rpl12, Pacsin2,
Cdca4, Nfe2, Fgl2, Smap2, Bcap31, Tcp11l2, Jchain, Sf3b2, Arhgap45, Fam98c, Otud4, Tardbp, Hdip1, Topbp1, Vdac2, Ubl3, Bzw2, Cdc25b, Lgalsl, Sdcbp, Hmgn1, Xpo1, Dhx38, Cdc50a, Mta2,
B3GNT1, Gripap1, Rexo2, Park7, Tpt1, Lyl1, Atp6v1a, Rpia, Hnrnpk, Raly, Strip1, Cops4, Cd2bp2, Rnf130, Chchd3, Fbxw5, Memo1, Trappc13, Nsun2, Rbm39, Ncaph2, Hmbs, Dnpep, Atg101, Brd7,
Ap2m1, Atp5mf, Cfl1, Ctsz, Plbd1, Ankrd13c, Hmgb1, Rps17, Cpeb4, Lrg1, Psmd13, Auh, Etfb, Ifngr1, Luc7l2, Hopx, Flna, Nup107, LOC120102456, Trak2, Clta, Cic, Cdc42ep3, Ptpn11, Rps7-ps20,
Pon2, Rbbp7, Mif, Rpl29, Hp, Mier1, Tln1, Os9, Cops2, Psmd2, Cstb, Ifrd1, Ddx39a, Ywhah, Arl6ip5, Adsl, Zfand6, Hspa8, Cfap20, Diaph1, Cdipt, Rbm8a, Mpp1, Prr13, Rab5if,
H2az2, Lamtor2, Chek1, Rfc1, Lamtor4, Urod, Lsm5, Tm9sf1, Ybx3, Ece1, Rnps1, Mrps35, Myh9, Cdk11bl1, Akt2, Asb6, Rsl1d1, Gbe1, Mfn2, Rps5, Cltc, Rrm1, H2ax, Skap2, Tap1,
Mmp14, Eef1g, Zc3h15-ps3, Nup210, Kdelr2, Cr1l, Nmnat3, Chordc1, Arrb2, Mthfd2, Arl8b, Atp5f1a, Rpl6, Rnf187, Nudt4

Gene set: Bisphenol A-610 mg/kg in Corn Oil-Rat-Bone marrow-5d
